Organism: Mus musculus
Source: Enrichr library Microbe Perturbations from GEO
Set type: genes differentially expressed after infection
Resource: http://www.ncbi.nlm.nih.gov/geo/

Up-regulated or higher (292):
0610025J13Rik, 1110018F16Rik, 1700003E16Rik, 1700008F19Rik, 1700013D24Rik, 1700066D14Rik, 1700092E16Rik, 2610312I10Rik, 2810455B08Rik, 2900093K20Rik, C9orf72, 3300002I08Rik, 4833444G19Rik, 4922502B01Rik, 4930402K13Rik, Gata3os, 4930458D05Rik, 4930480G23Rik, 4930535I16Rik, 4930588G05Rik, 4930592A05Rik, 4930592C13Rik, 4933407I08Rik, 5330406M23Rik, 5430411C19Rik,
Rab7b, 9030420N05Rik, 9330121K16Rik, 9530047P18Rik, 9530078B04Rik, A530083I20Rik, A730046G19Rik, A930011G23Rik, Acat3, Acy1, Ago2, AI596198, AK010878, Ak4, Amz1, Anxa1, Aph1c, Appl2, Arg2, Ascl2, Asic1, Atf3, Atp2b1, AU016916, AU021745,
AU022434, AU022746, AW049021, B3gnt2, B3gnt7, Bach1, BC030343, BC053393, Bcdin3d, Bhlhe40, Bicdl2, Bnip3, C030046G05, C77027, C79557, Carlr, Ccl3, Ccl4, Ccrl2, Cd180, Cd274, Cd28, Cd300lg, Cd83, Cdhr5,
Ceacam14, Ces1f, Cipc, Cln8, Cnga4, Cpeb4, Ctrb1, Ctsb, Cxcl1, Cxcl2, Cxcr4, Cypt1, Cysltr1, Cytip, D10Ertd709e, D1Ertd75e, D630024D03Rik, Dbp, Ddit3, Defb10, Depdc7, Dkk4, Dleu2, Dnajb14, Dnajc5b,
Dpp7, Dusp2, Dusp4, E330022O07, E330027M22Rik, Egln1, Egln3, Egr2, Elovl2, Emp1, Emx2, Eno2, Fabp4, Fam169a, Fbxo32, Fbxo34, Fgf10, Fitm1, Fnip2, Foxa3, Fzd7, Gab1, Gadd45b, Gas2l3, Ggta1,
Gja5, Gm15247x, Gm19500, Gm19648, GM19773, GM20269, Timd7-ps, Tasl2, Ncoa4-ps, Gm7536, Gm9744, Gns, Gpr171, Gpr176, Gpr183, Gpr31b, Gsdmc, Gstm4, Gtf2b, Hilpda, Hk2, Hmx3, Hpgds, Hyal1, Id2,
Ier3, Ifrd1, Il10, Il18bp, Il1b, Il31ra, Il7r, Impact, Insc, Irak2, Irf1, Irs2, Itprid2, Kcnj10, Klf6, Klhl24, Krt20, Ldha, Lhfpl2, Lncpint, LOC100504854, LOC102638080, LOC664787, LOC74457, Lonrf3,
Lratd2, Maff, Mafk, Malt1, Map2k3os, Map3k8, Mcl1, Mertk, Mgat4c, Miip, Misp, Mug1, Myom3, NAT6, Nceh1, Ndrg1, Nfkbiz, Nhlrc3, Nr4a1, Nrros, Ntn3, Nxf2, Osm, P2ry12, P4ha1,
P4ha2, Pakap, Pcdhb21, Pcyt1a, Pim1, Pitx3, Plagl2, Plau, Plek, Plk2, Pmaip1, Pmp22, Ppp1r15a, Prdm1, Prom1, Prph, Ptgs2, Ptp4a1, Pygl, Rab20, Rab3a, Rasgef1b, Rbmxl2, Retnla, Rgs1,
Rhov, Rilpl2, Rnase1, Rnase10, Rnf208, Rpl37, Rtp3, Samd8, Scaper, Sec22c, Selenbp1, Sema6b, Sgcd, Sigirr, Sirpa, Slamf7, Slc16a3, Slc17a5, Slc22a14, Slc22a17, Slfn2, Smad6, Snx18, Snx24, Sox14,
Sox4, Spdl1, Speer4b, Spic, Stard10, Sybu, Tbcel, Tcl1, Tcp11l2, Tecpr1, Tent5c, Tff1, Tgfb3, Tgm4, Thrb, Tifa, Tigd2, Tiparp, Tlr2, Tmem151a, Tmem175, Tmem59l, Tmem61, Tmem82, Tmem86a,
Tnf, Tnfaip3, Tnfsf9, Trav12d-1, Usp2, Vax1, Vmn1r90, Vpreb1a, Vps18, Wnk4, Wnt4, Zc3h12c, Zcchc18, Zfand2a, Zfand5, Zfp36, Zfp667

Down-regulated or lower (308):
2610307P16Rik, Defb11, Ftsj3, 9430025N12Rik, Rps15a-ps6, Zfp469, Nap1l2, AI504432, Cnbp, E130107B13Rik, D16Ertd780e, A930018P22Rik, Neurl3, Mex3b, Oaf, A730041O05Rik, D2Ertd612e, Il1rl1, Kti12, Nuak2, Prr5, Chaserr, 9630010G10Rik, AU015263, 6030487A22Rik,
Fmnl2, Vegfc, Rps19-ps3, Phlda1, Gm14288, Ulk3, Slc35d1, Ccdc59, Cxcl14, Krt7, Nxf1, Rgs16, Pus7l, Il4i1b, D230019N24Rik, Klkb1, Timm9, Aldoart2, 6330522J23Rik, Sema4c, Olr1, D1Ertd646e, Mcpt1, Zfp934, Gm19313,
Efcab15, Ctps1, Zfp53, Zfp647, Nudt12, LOC552909, Cdh1, Klf10, LOC100505027, Noc2l, 4833423F13Rik, Snord47, Serpina9, Zfp51, C76793, D2Ertd93e, Lancl3, Nop58, Samhd1, 5530402H23Rik, Bicra, Rangrf, 8430436C05RIK, 5930433N17Rik, Mir17hg,
Usp46, 2900011L18Rik, Cfap206, 1500032P08Rik, BC023969, Paqr3, Mx1, Btg2, Dxz4, Plch1, Mmp13, Dnah7b, C030013D06Rik, Snhg1, Kcnb1, Klf2, Dkc1, Cxcr2, Usp25, D9Ertd306e, AU041480, 9930031P18Rik, Ier2, Cyp4f14, LOC102640479,
Dbr1, Rnd3, Dancr, Dock7, Nek8, Ptges2, Gm16619, Wnk3, Rrs1, Nkrf, A030007N12Rik, Dusp1, Tnfrsf12a, Psma1, 6330407A03Rik, 2610319H10Rik, Snhg3, Dph2, AI448984, A130001G05Rik, Pde4d, A930035D04Rik, BB163080, Rdh14, Errfi1,
9130002K18Rik, 4833412E19Rik, Ppbp, 5930436O19Rik, Enc1, Hspa1b, Ccl12, Polr1e, Rcc1, Tlr5, Grwd1, Snrpa1, Mir22hg, Srm, Dusp6, AA409016, 4930579K19Rik, Zfp930, Serpinb1a, Dctd, Herc3, Magef1, Ndufaf2, D030002E05Rik, Zfp263,
AA407881, Hells, A930013F10Rik, E030047P09Rik, Naa25, AW121686, Cass4, 1700019A02Rik, Cracdl, Abce1, Mir142, D15Wsu126e, 2610021A01Rik, A930024E05Rik, Zfp1006, D7Ertd413e, Cul7, Fam98a, Dimt1, Jdp2, Treml6, D130051D11Rik, 2310066F23Rik, Ybx3, Mirlet7d,
Gas5, 9030419F21Rik, Pdgfa, Ch25h, A130012E19Rik, Crybb3, AU021001, AW557046, A430108E01RIK, Becn2, Hrh4, Aim2, Ube2l6, Ccnd1, Rcl1, 4930556M19Rik, Itga5, C130098B18Rik, C79242, A430102J17Rik, E330018D03RIK, Gjb4, Srsf7, Ociad2, Arrdc3,
Rbp4, D230040A04Rik, Lrrc58, E2f2, Igsf11, LOC100503146, Ndufaf4, Myc, Airim, Clip2, Id1, AU014972, Gt(ROSA)26Sor, A130010C12Rik, Wdr46, Gtpbp4, Ltbp2, Adgb, Dner, C77626, 9330159M07Rik, Rps9, Ubqlnl, 2310068J16Rik, Aars1,
Oas1e, Gjd4, Ppp1r8, Eif2b3, Dok2, D5Ertd301e, Uqcc5, Zfp455, C4b, Sval1, Ccne2, Rrp12, BC021785, AA408650, Fubp3, Lipt2, 6430537I21Rik, Atad3a, BB045044, Klhl23, BC030499, F2r, Hmgb1l, A130071D04Rik, Ap1s3,
Rab26os, Ifi211, Taco1os, Gm5879, Tsr1, 9930017N22Rik, D230044B12Rik, D19Ertd409e, Serpine1, Dusp5, Tango2, D10Ertd761e, Smim26, Zfp931, Cxcl11, AU019752, Mdfic2, Ptf1a, Acbd7, Lrrc42, Leng8, D15Ertd509e, Gpx7, Tuba1c, 5830427D02RIK,
Six2, D13Ertd150e, C430003N24Rik, Abhd18, 1700084F23Rik, Rimbp3, GM7111, Lyar, Nop56, Gm7072, Iqschfp, Psma3, E130101E03Rik, Zfp217, 4921524J17Rik, Gar1, Ppan, Slfn4, Polq, Cdc6, Cdkn2aip, Atr, A130014A01Rik, Grhl1, B230117O15Rik,
Igkv6-23, Hgh1, 1110002L01Rik, D130084N16Rik, D3Ertd34e, Gm19816, A730059M13Rik, Txnip

Set: Leishmania major_mouse_macrophages_GSE52624_microbe:253
Study: GSE52624
